Organism: Homo sapiens
Source: Harmonizome dataset Carcinogenome Chemical Perturbation Carcinogenicity Signatures
Set type: small molecule perturbation
Association: gene-small molecule perturbation associations by differential expression of gene following small molecule perturbation
Measurement: gene expression by L1000 assay

Increased expression (57):
MAP7, GPER1, EPHB2, RRS1, P4HTM, LCN2, MLLT11, NOTCH1, DDX10, TAC4, DHDDS, LOC107985101, RFNG, MELK, SNAP25, SPTAN1, LEP, CNPY3, IKZF1, GRIN2C, UBE2L6, SEMA6A, SMIM40, ARHGEF40, HERC6,
HBA1, LOC122526780, UBR7, NXPE4, EGF, PNKP, AMDHD2, DENND4C, EID1, CASZ1, TRPM3, MMP2, TNMD, IQSEC3, AQP7, ZIC3, GNB3, TXNL4B, SMPDL3B, GPD1, PARD6A, SFTPB, CPLX3, CCN5, JADE2,
CA4, HUNK, FZD7, ODAD2, ATG10, SIRT3, SLC1A6

Decreased expression (18):
MAPK13, IARS2, YTHDF1, CASP7, MRPS2, VAT1, FGFR4, RPIA, THAP11, CSK, EIF5, CCNB2, NGRN, TM9SF2, TPST1, HERPUD1, ARID5B, PLAC8

Gene list: CRCGN014_HEPG2_3H:B07
coumarin 40.6 um perturbation at 3 h in HEPG2 (Carcinogenome)
